Organism: Homo sapiens
Source: Enrichr library LINCS L1000 Chem Pert
Set type: genes differentially expressed after treatment with a drug or compound
Resource: https://clue.io/

Up-regulated or higher (94):
- ABCA1 (ATP binding cassette subfamily A member 1)
- ABCA5 (ATP binding cassette subfamily A member 5)
- ABCA6 (ATP binding cassette subfamily A member 6)
- ACTL7A (actin like 7A)
- ADH5 (alcohol dehydrogenase 5 (class III), chi polypeptide)
- AGPAT2 (1-acylglycerol-3-phosphate O-acyltransferase 2)
- AICDA (activation induced cytidine deaminase)
- AKAP6 (A-kinase anchoring protein 6)
- ALDH3A1 (aldehyde dehydrogenase 3 family member A1)
- ALDOB (aldolase, fructose-bisphosphate B)
- AMDHD2 (amidohydrolase domain containing 2)
- AMT (aminomethyltransferase)
- AMZ2 (archaelysin family metallopeptidase 2)
- ANK1 (ankyrin 1)
- ANK2 (ankyrin 2)
- ANKRD12 (ankyrin repeat domain 12)
- ANXA2P1 (annexin A2 pseudogene 1)
- ANXA2P2 (annexin A2 pseudogene 2)
- APBB2 (amyloid beta precursor protein binding family B member 2)
- ARFGEF2 (ARF guanine nucleotide exchange factor 2)
- B3GALT1 (beta-1,3-galactosyltransferase 1)
- B4GALT1 (beta-1,4-galactosyltransferase 1)
- BAG4 (BAG cochaperone 4)
- BBIP1 (BBSome interacting protein 1)
- BIRC3 (baculoviral IAP repeat containing 3)
- BNC2 (basonuclin zinc finger protein 2)
- C11ORF48
- C6orf62 (chromosome 6 open reading frame 62)
- CACFD1 (calcium channel flower domain containing 1)
- CACNA1I (calcium voltage-gated channel subunit alpha1 I)
- CASKIN2 (CASK interacting protein 2)
- CASP1 (caspase 1)
- CCDC22 (CCC complex scaffolding subunit CCDC22)
- CCNF (cyclin F)
- CD40 (CD40 molecule)
- CD47 (CD47 molecule)
- CD81 (CD81 molecule)
- CDCA4 (cell division cycle associated 4)
- CDHR1 (cadherin related family member 1)
- CEP85 (centrosomal protein 85)
- CGGBP1 (CGG triplet repeat binding protein 1)
- CLN3 (CLN3 lysosomal/endosomal transmembrane protein, battenin)
- CREB1 (cAMP responsive element binding protein 1)
- CYP2W1 (cytochrome P450 family 2 subfamily W member 1)
- DCAF11 (DDB1 and CUL4 associated factor 11)
- DDX18 (DEAD-box helicase 18)
- DDX31 (DEAD-box helicase 31)
- DHRS2 (dehydrogenase/reductase 2)
- DPT (dermatopontin)
- DPYD (dihydropyrimidine dehydrogenase)
- DSCR4 (Down syndrome critical region 4)
- DTL (denticleless E3 ubiquitin protein ligase adapter)
- DUSP22 (dual specificity phosphatase 22)
- ELAVL1 (ELAV like RNA binding protein 1)
- EP300 (EP300 lysine acetyltransferase)
- EPB41L1 (erythrocyte membrane protein band 4.1 like 1)
- ERAP1 (endoplasmic reticulum aminopeptidase 1)
- ERGIC3 (ERGIC and golgi 3)
- ERLIN1 (ER lipid raft associated 1)
- ESR1 (estrogen receptor 1)
- GJD2 (gap junction protein delta 2)
- GNAT3 (G protein subunit alpha transducin 3)
- GPC1 (glypican 1)
- H2AC11 (H2A clustered histone 11)
- HEBP2 (heme binding protein 2)
- HHEX (hematopoietically expressed homeobox)
- HMBS (hydroxymethylbilane synthase)
- HOXB8 (homeobox B8)
- IFNA14 (interferon alpha 14)
- ITGAE (integrin subunit alpha E)
- KANSL1L (KAT8 regulatory NSL complex subunit 1 like)
- KCND3 (potassium voltage-gated channel subfamily D member 3)
- KCNK5 (potassium two pore domain channel subfamily K member 5)
- KLHL20 (kelch like family member 20)
- LOC100170939
- LOC389906
- LOXL1 (lysyl oxidase like 1)
- LYRM1 (LYR motif containing 1)
- MAGEB2 (MAGE family member B2)
- MBNL2 (muscleblind like splicing regulator 2)
- METTL4 (methyltransferase 4, N6-adenosine)
- MISP (mitotic spindle positioning)
- NOC2L (NOC2 like nucleolar associated transcriptional repressor)
- NPFFR1 (neuropeptide FF receptor 1)
- PROS1 (protein S)
- PSMC6 (proteasome 26S subunit, ATPase 6)
- PTK2B (protein tyrosine kinase 2 beta)
- RPAP1 (RNA polymerase II associated protein 1)
- SMC1A (structural maintenance of chromosomes 1A)
- SYNGR3 (synaptogyrin 3)
- TMEM258 (transmembrane protein 258)
- TWF2 (twinfilin actin binding protein 2)
- USP14 (ubiquitin specific peptidase 14)
- YME1L1 (YME1 like 1 ATPase)

Down-regulated or lower (38):
- ACTL8 (actin like 8)
- ARID3B (AT-rich interaction domain 3B)
- ARID4B (AT-rich interaction domain 4B)
- ATF6 (activating transcription factor 6)
- C1QA (complement C1q A chain)
- C1QB (complement C1q B chain)
- CCND2 (cyclin D2)
- CDC14B (cell division cycle 14B)
- CDS2 (CDP-diacylglycerol synthase 2)
- CHCHD7 (coiled-coil-helix-coiled-coil-helix domain containing 7)
- CSK (C-terminal Src kinase)
- CSNK1A1 (casein kinase 1 alpha 1)
- CTDSP2 (CTD small phosphatase 2)
- CTSE (cathepsin E)
- DENND3 (DENN domain containing 3)
- DNAH3 (dynein axonemal heavy chain 3)
- DSN1 (DSN1 component of MIS12 kinetochore complex)
- DUSP7 (dual specificity phosphatase 7)
- ENO1 (enolase 1)
- EPS8L1 (EPS8 signaling adaptor L1)
- FGFR3 (fibroblast growth factor receptor 3)
- FOS (Fos proto-oncogene, AP-1 transcription factor subunit)
- GGCX (gamma-glutamyl carboxylase)
- GNRHR (gonadotropin releasing hormone receptor)
- GYG2 (glycogenin 2)
- NET1 (neuroepithelial cell transforming 1)
- NR2E3 (nuclear receptor subfamily 2 group E member 3)
- PDE4DIP (phosphodiesterase 4D interacting protein)
- PDLIM4 (PDZ and LIM domain 4)
- PLIN3 (perilipin 3)
- POP4 (POP4 ribonuclease P/MRP subunit)
- PTMA (prothymosin alpha)
- PTPN21 (protein tyrosine phosphatase non-receptor type 21)
- RETREG2 (reticulophagy regulator family member 2)
- SOD2 (superoxide dismutase 2)
- STUM (stum, mechanosensory transduction mediator homolog)
- TCERG1 (transcription elongation regulator 1)
- UBR5 (ubiquitin protein ligase E3 component n-recognin 5)

Gene set: CPC010 MCF7 24H-BRD-K73125384-10.0
